ZFP90
Homo sapiens, Harmonizome dataset LINCS L1000 CMAP CRISPR Knockout Consensus Signatures

ZFP90 zinc finger protein (NCBI Entrez Gene Database, 146198)

Link: https://ncbi.nlm.nih.gov/gene/146198
Set type: gene perturbation
Association: gene-gene associations by differential expression of gene A following perturbation of gene B
Measurement: gene expression by L1000 assay

Increased expression (250):
HSPA1A, CXCL14, IFI27, IFI44L, MX1, ISG15, RGCC, MGLL, FABP4, IFIT1, PEG10, APOLD1, CLEC2B, TM9SF3, SNX11, VWF, ASPN, CD93, A2M, AMDHD2, FGFR1, GNAS, SPARCL1, IFI44, DEGS1,
MX2, DOCK9, POLG2, RGS5, SLC7A11, TIMP3, FBLN2, COL15A1, EMP1, OAS1, IFI6, OAS3, LAMB3, NVL, BST2, CCN2, FN1, RBMS1, LEF1, LYPD1, AFF1, LIMCH1, ATF3, LAMP3, CD55,
CD163, IGF2BP3, LIMS1, SYNGR3, SLIT2, TENT5A, HLA-B, PBX3, EFNA1, NFATC3, ALDH1A3, RREB1, DNAJB2, CXADR, IGF2R, IFRD2, MXRA5, AHNAK2, EGFL6, ITGA6, TBC1D8, PUM1, IRF7, EFNB2, TRIO,
TNFRSF10B, NAV2, ZMIZ1, SLC43A3, KLF5, MAFB, RSAD2, MVP, ABCG1, OXTR, COLEC12, PPFIBP2, PIEZO2, MGP, ZKSCAN1, PTCH1, LRRFIP1, SPRY1, CYP4B1, COMP, ITIH5, ZC3HAV1, CBX1, CDH5, IFIT3,
ANGPT2, LARP1, NCOR2, INHBA, ARHGEF40, PDZD2, GPRC5A, USP18, ZMAT3, KLF6, COL7A1, USP7, HEY1, CXCL10, NBPF10, CXCR4, LCP1, GEM, TPP1, KIF5B, ACKR3, SERTAD2, SPOCK1, RIN2, CRISPLD2,
CPT1A, CYP1A1, COL5A2, PMEPA1, HDLBP, WNK1, COL11A1, LRP4, COL18A1, PALMD, SLC16A6, FAM50A, PRRC2C, IL1B, INHBB, ATP9A, SAMD9, THBS4, ZC3H11A, SERINC5, OLFML2B, MMD, MTUS1, GREM1, L1CAM,
FZD10, CRK, EIF5B, IFIH1, ASAP1, TNFSF10, PARP12, NFKBIA, PIGG, KMT5B, GAREM1, MERTK, ABCC3, BHLHE41, SIRT3, MFAP5, GALNT2, PLXND1, BRD2, ANGPTL2, PKD1P1, COL4A1, RRBP1, AOPEP, TMEM204,
KLC1, SASH1, LAMP1, TAP1, MDK, HNRNPDL, MET, STAP2, NPC1, SEC62, CTSA, TSC22D1, ECPAS, LAMC2, C5AR1, ZEB1, MAP4K4, ZNF586, ARHGEF7, WIPF1, KPNB1, SIX1, MYC, FOSB, LAMA4,
SOX4, CTNND1, GAA, HMOX1, MED13, ZFAND5, SUSD6, PSMB8, MCOLN1, STK10, NCOA2, COL4A2, KLF4, SOBP, JMJD1C, SEMA3C, GAB2, KLF7, SCRIB, LAMA3, SEPTIN2, PIP, MECOM, DKK1, ASAP2,
SPATS2L, SON, SH3BP4, OSBPL2, CASP2, SYT17, FASTKD5, TMBIM1, CHST11, GPR161, PLOD3, SFTPB, TXLNA, TCIM, MYO1B, EBI3, IER5, FNBP4, XIC, TRAF3, CPSF6, RETREG2, SOX9, NID1, FAM110B

Decreased expression (250):
LTF, CEP15, CSTA, MS4A3, S100A8, KRT19, OLFM4, CDC20, S100P, CD200, TMEM158, MAP7, SERPINE2, P3H2, ZDHHC6, CXCL12, CEACAM8, CHI3L1, GABRP, COMMD8, NTS, DNMT3A, BTF3P11, ELANE, FABP7,
RASGRP1, MAMLD1, DEFA4, HPGD, S100A9, POLE2, MYB, NDRG2, PITX3, TATDN2, DPYSL2, LCN2, DEPTOR, TFF1, TIMM22, CHP1, GLIPR1, TARP, RPA3, GRIA2, BPI, AKR1C3, DYNLT3, MCUB, TPM4,
GSTA1, AKR7A2, TPD52L1, PKM, CDC42, CD69, ACTA1, SUB1, ALB, GATM, MAD2L1, ANO10, ARMCX1, HHEX, MGAM, LGALS2, HMGB2, MB, H2AX, MPO, PRKAR2B, CSRP3, CETN2, IMPA2, RPS5,
S100A12, ABHD10, SLC3A1, ITGAE, TSPYL5, SERPINA1, TTN, ID4, PKIG, PFDN5, WFDC2, TNNT1, TCF21, CKS2, CA2, SPINT2, GSAP, FHL1, SLC4A4, MCM6, CRYM, SLC17A3, DACT1, SPINK4, RPS4Y1,
MYBL1, UGT2A3, PRKACB, AGT, PLP1, COPS4, NAV3, PSMB3, SLC25A14, TCN1, CALB1, MMP8, CST7, NPC2, DLGAP5, PPP3CB, CD2, AKR7A3, ZDHHC13, GABBR1, NUSAP1, PPA2, UGCG, RSL24D1, NRGN,
CCNB1IP1, LTA4H, TSPAN6, PEX11A, ARG1, ORM1, DCXR, TSNAX, HBD, PSRC1, NANOG, GCA, POLB, ANXA2, SEL1L3, TMEM47, CST3, SETMAR, GINS1, ANXA4, AMIGO2, EAPP, SLCO4C1, P2RY14, AKAP7,
GATA6, LACTB2, SNCA, DCK, NIT2, RNASE2, HMGN4, CNN3, NPY1R, TST, THOC7, CLEC10A, HP, PPP1R1A, LRP2, EREG, BCL11A, MYH2, IMPACT, UGP2, FCER1A, TRAPPC2L, TCEAL1, ENC1, PARM1,
DCT, SLN, CAMP, SMAGP, GYG1, LIN28A, SSX2IP, ELP5, CCNA2, ALPL, MXRA7, PBLD, PDZK1, GREB1, SDHAF3, PTTG1, RAB27A, CTNNAL1, PDZK1IP1, APOBEC3G, MRPL48, GINS2, SERP1, CRBN, NUP37,
RAB11A, IFT52, ANKRD49, LDB3, HMBS, BEX1, NFASC, SUCLG1, VCAM1, E2F2, FXYD6, CTSG, SPDEF, SORBS2, PPP1R3C, GZMK, FAR2, MOCOS, GALNT1, REG1A, SELENOT, DPY19L2P2, TXNDC9, MYOT, PEA15,
RLIG1, AOX1, ZDHHC4, AMD1, CIAO3, AP2S1, PLOD2, THAP10, IDI1, STX8, IFT46, ASB13, SLC4A1, NHERF1, HBS1L, ATP5MJ, CA11, CRYL1, CLCA1, PADI2, ZNF226, ATP8B4, C1QBP, KLRD1, CITED2
